CPC008 MCF7 24H-BRD-K25536815-10.0
Homo sapiens, Enrichr library LINCS L1000 Chem Pert

Set type: genes differentially expressed after treatment with a drug or compound
Resource: https://clue.io/

Up-regulated or higher (100):
INPP5D, ARID4B, NEUROD6, IGF1R, TAPBPL, ZBTB24, KRT4, IQCC, KNG1, CXCL2, HUS1, DKFZP434A062, PPIA, DUSP6, DEFB1, TM4SF1, CEP76, MARS1, ATXN10, PDIA5, NRP1, NPAS2, TDRD3, TAF6, HUNK,
COL4A3, HSPG2, LMO4, ALOX5AP, ID4, NPM3, CFH, SYT11, PHACTR1, TALDO1, NPHP4, TM9SF1, PARM1, SIRT3, AQP7, ALPG, PPFIBP2, IDUA, BRD3OS, HBB, TCF3, COMMD8, ITGB1BP1, ABCC5, RGS9,
GPATCH8, FTSJ1, ZNF10, HNRNPA3, MAPRE3, DTNA, HTR5A, ITIH3, KRT6A, PDE4DIP, IL13RA1, JUN, ITPR1, ITCH, TANC2, MRPL15, MEIS3P1, KCNJ5, TBC1D1, HAVCR1, ZWINT, CREB1, PLCE1, ARHGAP19, MOCS2,
MPP3, IFT81, ITGA2B, CXCR5, PCMT1, NPM1, ANAPC5, KCNJ12, SYNRG, CPD, DTX2, IFNA14, IL12A, XK, PRPF18, ADRA1A, SLC26A1, LRPAP1, IMPG1, PATJ, EPS15, CDC42EP4, COPZ1, DICER1, ACAA2

Down-regulated or lower (61):
- AMT (aminomethyltransferase)
- AMZ2 (archaelysin family metallopeptidase 2)
- AP3S2 (adaptor related protein complex 3 subunit sigma 2)
- APOC4 (apolipoprotein C4)
- ARHGAP25 (Rho GTPase activating protein 25)
- ARL4C (ARF like GTPase 4C)
- ASGR2 (asialoglycoprotein receptor 2)
- ASMT (acetylserotonin O-methyltransferase)
- ATG9A (autophagy related 9A)
- ATP9A (ATPase phospholipid transporting 9A)
- BABAM2 (BRISC and BRCA1 A complex member 2)
- BAD (BCL2 associated agonist of cell death)
- BAHCC1 (BAH domain and coiled-coil containing 1)
- BAHD1 (bromo adjacent homology domain containing 1)
- BCLAF1 (BCL2 associated transcription factor 1)
- BEND5 (BEN domain containing 5)
- BMP1 (bone morphogenetic protein 1)
- BRCA2 (BRCA2 DNA repair associated)
- BRF2 (BRF2 general transcription factor IIIB subunit)
- BTC (betacellulin)
- CALM1 (calmodulin 1)
- CCHCR1 (coiled-coil alpha-helical rod protein 1)
- CD7 (CD7 molecule)
- CENPM (centromere protein M)
- CEP135 (centrosomal protein 135)
- CHD3 (chromodomain helicase DNA binding protein 3)
- CHI3L1 (chitinase 3 like 1)
- CIB2 (calcium and integrin binding family member 2)
- CINP (cyclin dependent kinase 2 interacting protein)
- CRB1 (crumbs cell polarity complex component 1)
- CREB3L1 (cAMP responsive element binding protein 3 like 1)
- CYP2D6 (cytochrome P450 family 2 subfamily D member 6 (gene/pseudogene))
- CYP3A43 (cytochrome P450 family 3 subfamily A member 43)
- DAXX (death domain associated protein)
- DHRS12 (dehydrogenase/reductase 12)
- DHRS2 (dehydrogenase/reductase 2)
- DOK4 (docking protein 4)
- DYNC2LI1 (dynein cytoplasmic 2 light intermediate chain 1)
- ESRRA (estrogen related receptor alpha)
- ESS2 (ess-2 spliceosome associated protein)
- FBXO9 (F-box protein 9)
- FGFR2 (fibroblast growth factor receptor 2)
- GAPDH (glyceraldehyde-3-phosphate dehydrogenase)
- GATA3 (GATA binding protein 3)
- HADH (hydroxyacyl-CoA dehydrogenase)
- HADHB (hydroxyacyl-CoA dehydrogenase trifunctional multienzyme complex subunit beta)
- HEBP1 (heme binding protein 1)
- HLA-DRA (major histocompatibility complex, class II, DR alpha)
- HLF (HLF transcription factor, PAR bZIP family member)
- HLTF (helicase like transcription factor)
- HNRNPH2 (heterogeneous nuclear ribonucleoprotein H2)
- IFNA2 (interferon alpha 2)
- KPLCE (KPRP N-terminal and LCE C-terminal like protein)
- NET1 (neuroepithelial cell transforming 1)
- PTPRK (protein tyrosine phosphatase receptor type K)
- RAB27A (RAB27A, member RAS oncogene family)
- SCP2 (sterol carrier protein 2)
- SPX (spexin hormone)
- TFDP1 (transcription factor Dp-1)
- TMCO1 (transmembrane and coiled-coil domains 1)
- TMEM230 (transmembrane protein 230)
